# BRD-K94012289_OSI-027_PC3_24_h_3.33_um

Organism: Homo sapiens
Source: Harmonizome dataset LINCS L1000 CMAP Signatures of Differentially Expressed Genes for Small Molecules
Set type: small molecule perturbation
Association: gene-small molecule associations by differential expression of gene following small molecule perturbation
Measurement: gene expression by L1000 assay

Increased expression (129):
1060P11.3 ACSF2 ADGRG6 AHNAK AKAP12 ALDH1A1 AMIGO2 AMOTL2 ANK3 ANOS1 ASAP2 ATP5MC2 ATP9A BAZ2B BTBD3 CCN1 CCN2 CCND1 CD55 CD59 CDKN2A CEACAM6 CIRBP CLIC5 COBL
CSGALNACT1 CXCL12 DEPTOR DUSP4 EFEMP1 EFNA1 EGFR EIF4B ELK3 EMP1 ERBB2 FABP4 FBN1 FBXO21 FEZ2 FN1 FXYD3 GATA2 GPC4 GPRC5A GSDMB GSTK1 HBP1 HLA-E HMGA2
HMGCS2 HSD17B11 IGFBP7 INHBA IRS2 ITGB4 ITPRID2 KCNN4 KLHL24 KRT18 KRT19 KRT7 LETMD1 LXN LY75 MAGED1 MAN1C1 MARCHF6 MET MFAP5 MPO MTSS1 MYO5C MYOF NBR1
NET1 NR2F2 NT5E P4HTM PAN2 PAPSS2 PBXIP1 PGAP3 PIK3C2B PIK3IP1 POLD4 PROM1 PRSS23 PTX3 PXDN RARRES1 RBKS SEMA3C SERPINE1 SFRP4 SGK1 SLC1A1 SLC2A10 SLC38A2 SLC4A4
SNHG32 SORL1 SOX4 SPTBN1 ST6GALNAC2 STK32B TFF1 TFPI TFPI2 TGFBR2 TGM2 TIPARP TM4SF1 TMC5 TNFSF10 TPM2 TPP1 TSC22D1 TSPAN1 TSPAN31 TXNIP UBA7 VAMP8 YPEL5 ZNF185
ZNF586 ZNF83 ZNF91 ZSCAN18

Decreased expression (68):
- SERPINB2 (serpin family B member 2)
- EGLN3 (egl-9 family hypoxia inducible factor 3)
- BNIP3 (BCL2 interacting protein 3)
- AK4 (adenylate kinase 4)
- ELOVL6 (ELOVL fatty acid elongase 6)
- DTL (denticleless E3 ubiquitin protein ligase adapter)
- TYMS (thymidylate synthetase)
- FASN (fatty acid synthase)
- FEN1 (flap structure-specific endonuclease 1)
- HSPA4L (heat shock protein family A (Hsp70) member 4 like)
- CDC6 (cell division cycle 6)
- PSPH (phosphoserine phosphatase)
- DDIT4 (DNA damage inducible transcript 4)
- ODC1 (ornithine decarboxylase 1)
- PITX1 (paired like homeodomain 1)
- CADM1 (cell adhesion molecule 1)
- INSIG1 (insulin induced gene 1)
- GINS1 (GINS complex subunit 1)
- GINS2 (GINS complex subunit 2)
- HOPX (HOP homeobox)
- CHN1 (chimerin 1)
- ARG2 (arginase 2)
- TFDP1 (transcription factor Dp-1)
- PCOLCE2 (procollagen C-endopeptidase enhancer 2)
- ZNF395 (zinc finger protein 395)
- YWHAH (tyrosine 3-monooxygenase/tryptophan 5-monooxygenase activation protein eta)
- DIO2 (iodothyronine deiodinase 2)
- ICMT (isoprenylcysteine carboxyl methyltransferase)
- BAG2 (BAG cochaperone 2)
- SNRNP25 (small nuclear ribonucleoprotein U11/U12 subunit 25)
- GLRX2 (glutaredoxin 2)
- RAB5IF (RAB5 interacting factor)
- FADS2 (fatty acid desaturase 2)
- RANBP1 (RAN binding protein 1)
- SCD (stearoyl-CoA desaturase)
- TIGAR (TP53 induced glycolysis regulatory phosphatase)
- FAM162A (family with sequence similarity 162 member A)
- LRIG1 (leucine rich repeats and immunoglobulin like domains 1)
- PPIF (peptidylprolyl isomerase F)
- MCM4 (minichromosome maintenance complex component 4)
- H2AZ1 (H2A.Z variant histone 1)
- SUB1 (SUB1 regulator of transcription)
- TUBG1 (tubulin gamma 1)
- SPP1 (secreted phosphoprotein 1)
- AURKB (aurora kinase B)
- IMPA2 (inositol monophosphatase 2)
- EBP (EBP cholestenol delta-isomerase)
- IGFBP5 (insulin like growth factor binding protein 5)
- ELOVL5 (ELOVL fatty acid elongase 5)
- RRM2 (ribonucleotide reductase regulatory subunit M2)
- CXCL14 (C-X-C motif chemokine ligand 14)
- MCM10 (minichromosome maintenance 10 replication initiation factor)
- ENO1 (enolase 1)
- MCM6 (minichromosome maintenance complex component 6)
- PBK (PDZ binding kinase)
- SPRR1A (small proline rich protein 1A)
- PLOD2 (procollagen-lysine,2-oxoglutarate 5-dioxygenase 2)
- MICB (MHC class I polypeptide-related sequence B)
- FADS1 (fatty acid desaturase 1)
- DBI (diazepam binding inhibitor, acyl-CoA binding protein)
- POLR3K (RNA polymerase III subunit K)
- MYBL2 (MYB proto-oncogene like 2)
- CBS (cystathionine beta-synthase)
- UCHL1 (ubiquitin C-terminal hydrolase L1)
- SLC16A1 (solute carrier family 16 member 1)
- EREG (epiregulin)
- CDC25A (cell division cycle 25A)
- SFN (stratifin)
